CPC003 PC3 24H-daunorubicin hydrochloride-10.0
Homo sapiens, Enrichr library LINCS L1000 Chem Pert

Set type: genes differentially expressed after treatment with a drug or compound
Resource: https://clue.io/

Up-regulated or higher (67):
ADCY9, AGER, AHCYL2, ATOSB, BAHCC1, CALU, CAND1, CCR1, CNOT8, COX7C, DTX2, DYNC1LI2, GNG5, HAX1, HBB, HUNK, HUS1, IDH3G, IER3IP1, IFNW1, ITCH, ITGA2B, ITGB4, ITIH4, KCND3,
KRT5, LDLRAP1, LILRB3, LMF2, LMX1B, MAP2K2, MAPKBP1, MEIS3P1, MT1G, MTMR7, NBR1, NCR3, NEU2, NOS2, NOTCH2, NOX4, NOX5, NPEPL1, NR3C1, NR3C2, NR4A3, NUDT2, PATJ, PDE4DIP, PIH1D1,
PKLR, PPWD1, PTPN22, RB1, RBM42, RIMS2, RPA1, RREB1, SHTN1, SLC5A6, TBC1D1, TCF12, TGFB2, TM4SF1, TP53AIP1, XK, ZNF512B

Down-regulated or lower (117):
ATXN7L1, ADCY10, CTNND1, CBFB, ABCA6, IARS2, AP3S2, SH3BP5, ABCF1, JPT2, STAT3, BNIP3L, RAB11B, MELK, LYRM1, FAM149B1, WASHC5, CCDC40, CAPNS1, ELF5, ASIC3, CLDN18, SKIC2, CCN2, DEPDC5,
GRIN2C, ADCY1, ALX3, CYLD, CAPRIN1, CARMIL1, ATP6V1D, EED, CALM1, CCDC33, EIF2B3, AMACR, CASP3, ACO2, FKBPL, CXCR4, CD6, IQGAP1, CCR9, ARPP19, PHGDH, SPAG7, HSPH1, AURKA, AKT3,
ABCA5, CTF1, SMIM8, GATA2, ARIH2, AQP1, ARID5B, ESRRA, BHLHE40, DHRS2, HDAC6, CEP83, ARHGAP25, ACSBG1, ZNF586, COL19A1, CASKIN2, DCP1A, IGHM, MAPKAPK2, ARPC2, BABAM2, DIAPH1, KIF14, HAND2,
NNT, BSPRY, MAP3K4, CA4, METRN, CASP6, KLHL21, TMCO1, INPP1, ADAM10, PRKAR1B, AMDHD2, ERAP1, SMNDC1, C2CD2, FOXC2, IFNA2, AKR1C1, GAPVD1, CNOT4, TCERG1, HCN2, BAD, HEMK1, CTRL,
RECK, CD84, RHOV, ASPN, CHIC2, BICD2, COL10A1, DICER1, CCNL1, EML3, S100A13, GNPDA1, KLF9, HIKESHI, DOC2B, STAT5B, CLEC4M
